# dextromethorphan-1281

Organism: Homo sapiens
Source: Enrichr library Old CMAP
Set type: genes differentially expressed after treatment with a drug or compound
Resource: http://www.broadinstitute.org/cmap/

Up-regulated or higher (100):
ABHD6, ACP6, ADISSP, AKAP13, ALDH3B1, APOL2, ARMC7, BAZ1B, BLVRA, BPI, CDC42BPA, CDCP1, CDK10, CFAP410, CHRNA6, COLQ, CREM, CTSD, CYB561, DKFZP547G183, DNMBP, EIF4EBP2, EMILIN2, FAAP100, FAM114A1,
FLJ00049, FOXG1, GBP2, GLG1, HCFC1R1, HECTD3, IDS, IL1R2, INPP4A, INPP5D, IQSEC1, ITSN1, KCNG1, LARP7, LARS2, LOC157562, LRFN4, LRP6, LRRC8B, LSM4, MAP4, MFN2, MTUS1, NADK, NF2,
NFKBIL1, NPIPB15, NT5DC3, NUPR1, OASL, OR10J1, PBXIP1, PCGF2, PCSK7, PDE4D, PEX6, PITPNM1, PLPPR2, PLSCR3, POFUT1, POLR3G, PPARD, PROCR, PTAFR, RANBP1, RASAL1, RNF19A, RNPEPL1, RTL10, SALL2,
SEMA4C, SHFL, SIGLEC7, SIN3B, SLC37A4, SLC48A1, SPAG4, SULT1A2, SZT2, TBC1D22A, TEC, TMEM63A, TNFRSF12A, TPD52, TRAF3IP3, TRAM2, TRAPPC9, TRPV6, TSC22D4, USP46, VPS13D, WAS, XKR8, ZNF43, ZNHIT2

Down-regulated or lower (100):
- ABCA11P (ATP binding cassette subfamily A member 11, pseudogene)
- AIRIM (AFG2 interacting ribosome maturation factor)
- AP4M1 (adaptor related protein complex 4 subunit mu 1)
- APOBR (apolipoprotein B receptor)
- ARHGAP11A (Rho GTPase activating protein 11A)
- ARMC6 (armadillo repeat containing 6)
- BAHD1 (bromo adjacent homology domain containing 1)
- BBC3 (BCL2 binding component 3)
- BBS10 (Bardet-Biedl syndrome 10)
- BBS7 (Bardet-Biedl syndrome 7)
- BHLHE41 (basic helix-loop-helix family member e41)
- BRPF1 (bromodomain and PHD finger containing 1)
- CARD9 (caspase recruitment domain family member 9)
- CCL4 (C-C motif chemokine ligand 4)
- CD3D (CD3 delta subunit of T-cell receptor complex)
- CD9 (CD9 molecule)
- CDK3 (cyclin dependent kinase 3)
- CIAO3 (cytosolic iron-sulfur assembly component 3)
- CLK1 (CDC like kinase 1)
- CTDP1 (CTD phosphatase 1)
- CYP20A1 (cytochrome P450 family 20 subfamily A member 1)
- DHRS7B (dehydrogenase/reductase 7B)
- DHX38 (DEAH-box helicase 38)
- DNAJC17 (DnaJ heat shock protein family (Hsp40) member C17)
- DNAJC24 (DnaJ heat shock protein family (Hsp40) member C24)
- ECI2 (enoyl-CoA delta isomerase 2)
- EGR2 (early growth response 2)
- EML4 (EMAP like 4)
- FMO4 (flavin containing dimethylaniline monoxygenase 4)
- FOS (Fos proto-oncogene, AP-1 transcription factor subunit)
- FOSL1 (FOS like 1, AP-1 transcription factor subunit)
- FPGS (folylpolyglutamate synthase)
- GABPA (GA binding protein transcription factor subunit alpha)
- GDI1 (GDP dissociation inhibitor 1)
- GPR183 (G protein-coupled receptor 183)
- H2AC11 (H2A clustered histone 11)
- H4C11 (H4 clustered histone 11)
- HCAR3 (hydroxycarboxylic acid receptor 3)
- HINFP (histone H4 transcription factor)
- HP (haptoglobin)
- HPS6 (HPS6 biogenesis of lysosomal organelles complex 2 subunit 3)
- IREB2 (iron responsive element binding protein 2)
- KIF18A (kinesin family member 18A)
- KIFAP3 (kinesin associated protein 3)
- KLHL12 (kelch like family member 12)
- KLHL21 (kelch like family member 21)
- LILRB4 (leukocyte immunoglobulin like receptor B4)
- LMAN1 (lectin, mannose binding 1)
- LMNB1 (lamin B1)
- LOC100288387
- LOC729806
- MEN1 (menin 1)
- MLYCD (malonyl-CoA decarboxylase)
- MNS1 (meiosis specific nuclear structural 1)
- MXD3 (MAX dimerization protein 3)
- NME3 (NME/NM23 nucleoside diphosphate kinase 3)
- NMRK1 (nicotinamide riboside kinase 1)
- NOD1 (nucleotide binding oligomerization domain containing 1)
- NR2C2 (nuclear receptor subfamily 2 group C member 2)
- PCNX4 (pecanex 4)
- POMZP3 (POM121 and ZP3 fusion)
- PPFIA4 (PPFI scaffold protein A4)
- PRKAR2B (protein kinase cAMP-dependent type II regulatory subunit beta)
- PRRG1 (proline rich and Gla domain 1)
- PSPC1 (paraspeckle component 1)
- PXMP4 (peroxisomal membrane protein 4)
- RGS13 (regulator of G protein signaling 13)
- RNF122 (ring finger protein 122)
- RPP38 (ribonuclease P/MRP subunit p38)
- SCAI (suppressor of cancer cell invasion)
- SCML2 (Scm polycomb group protein like 2)
- SCYL2 (SCY1 like pseudokinase 2)
- SELENOW (selenoprotein W)
- SLC2A9 (solute carrier family 2 member 9)
- SLFN12 (schlafen family member 12)
- SMARCB1 (SWI/SNF related BAF chromatin remodeling complex subunit B1)
- SMG1 (SMG1 nonsense mediated mRNA decay associated PI3K related kinase)
- SPA17 (sperm autoantigenic protein 17)
- SREK1IP1 (SREK1 interacting protein 1)
- STBD1 (starch binding domain 1)
- TBX19 (T-box transcription factor 19)
- TCTN2 (tectonic family member 2)
- TFEC (transcription factor EC)
- THG1L (tRNA-histidine guanylyltransferase 1 like)
- TMEM127 (transmembrane protein 127)
- TMOD3 (tropomodulin 3)
- TTC33 (tetratricopeptide repeat domain 33)
- TUBA3D (tubulin alpha 3d)
- TUFT1 (tuftelin 1)
- TYW2 (tRNA wybutosine-synthesizing protein 2)
- UBQLN4 (ubiquilin 4)
- USP6 (ubiquitin specific peptidase 6)
- WBP2 (WW domain binding protein 2)
- ZBTB44 (zinc finger and BTB domain containing 44)
- ZHX2 (zinc fingers and homeoboxes 2)
- ZNF223 (zinc finger protein 223)
- ZNF268 (zinc finger protein 268)
- ZNF37BP (zinc finger protein 37B, pseudogene)
- ZNF586 (zinc finger protein 586)
- ZNF665 (zinc finger protein 665)
